# CPC006 SW480 6H-akt inhibitor iv-10.0

Organism: Homo sapiens
Source: Enrichr library LINCS L1000 Chem Pert
Set type: genes differentially expressed after treatment with a drug or compound
Resource: https://clue.io/

Up-regulated or higher (75):
ADRA1A ANKRD2 APEH ARID5B ARL6IP1 ASB4 ASRGL1 ATP2B3 BCL7A C11orf71 C2CD2L CCDC59 CCL25 CD40 CEP104 CLCNKB CLEC16A CMAS CTRB2 DICER1 DPF2 EPS8 FAM234B FBXO24 FGA
FKBP1A FN1 HNF4G HNRNPA3 HOMER2 IGFBP1 IL16 ITGA10 ITGA2B ITGB3 KAT7 KHDRBS3 KIAA0485 KIF18B KLC2 KRT12 KRT13 LAP3 LETM1 MACF1 MAP2K2 MAU2 MCFD2 MEIS3P1 MELK
NBR1 NCR3 NMT1 NOLC1 NPAS2 NPBWR2 NR2F6 NR3C1 ODAD2 PATZ1 PDIA3 PHGDH PNLIPRP2 PPP2R5D PRCP PRY RAD50 RARB RB1 SLC27A3 SOX11 ST3GAL6 STX11 UTP14A UTP25

Down-regulated or lower (46):
ATXN10, CACNB1, ETFB, FGF21, INPP1, CAPNS1, CCPG1, HCG4, CAPRIN1, COL4A1, CELF2, PIK3R4, CYP2A7, NTRK2, TLR4, DKC1, HNRNPH2, H3C11, FMO2, MAPKBP1, COPS7B, CSH1, APOOL, CSPG5, IKBKB,
CPS1, STUB1, DUX1, CASKIN2, CHTOP, POLR2K, BBLN, CYB5R2, BMP2K, EDEM2, CCDC33, COPS8, RITA1, DCT, TCEA2, PLPP1, COL18A1, ASMT, TBC1D4, RTF1, HES1
